Organism: Homo sapiens
Source: Harmonizome dataset CM4AI KOLF21J CRISPRi Gene Perturbation Atlas
Set type: gene perturbation
Association: gene-gene perturbation associations by differential expression of gene A following perturbation of gene B
Measurement: gene expression by RNA-seq

Increased expression (263):
FAM3D, GPR52, IGFL2, IGFL3, OR2Z1, CABP4, CYP2E1, MAGEA2, PCDHB7, WNT3A, GRXCR2, CLEC19A, FAM167A, NKAPL, USH1G, ACR, KLHL35, NCBP2L, NTRK2, PLVAP, TMPRSS11F, COL20A1, AGTR1, SELPLG, PDE6C,
PROB1, GJB1, LGALS4, MYO1G, ZAP70, HMX3, CSNK2A3, TDO2, SNAI2, NR2F2, PSD2, DBH, LKAAEAR1, TMEM121, PARP10, DSG3, PAX9, FETUB, GFAP, BATF, SSTR5, MFAP5, UNC45B, BSX, CACNG1,
UBA7, LPO, FPR2, OR9H1, H3-5, GBP4, OR10H5, YIPF7, ALX4, MYH6, ACER1, SPEM1, C9orf43, IQCF1, ASB9, PMIS2, DEPP1, SPMIP9, SPATA31H1, CIMIP2C, PRR20G, LOC124903372, SMIM45, CFAP276, MEIOSIN,
ODAPH, H2BC3, RTL5, RDH8, ATP4B, UROC1, C3orf80, CHRD, CLDN5, CLDN9, ABCC12, KLHL38, PCDHA7, FOXD1, ACTL10, LIPC, TMEM235, MC1R, TAF1L, GATA4, MROH5, UGT2A1, METTL6, OR10AG1, CLDN22,
CCR3, EXOC3L4, LSP1, PRR18, ISM2, ZNF474, C16orf78, CLEC4G, CD244, ALDH3B2, COX6A2, TBXA2R, TTC9B, BCO1, ISL1, PRM1, TBC1D10C, GCOM1, TMEM150B, PMP2, CABP7, PDCL2, LRRC43, MYF6, LCNL1,
EHF, DPRX, HOPX, ZC3H11D, PRR33, KLHL10, CLUL1, ERVV-1, GPR150, SERPINB2, HPGDS, C1orf185, EVI2A, GOLGA8K, LGALS14, CYP2D6, CDH22, ITGB3, TAPBPL, GSTA1, PRH2, GPR61, CTSO, HSPD1, AKR7A3,
MOS, MZB1, ASAH2, PTPN7, RTN4RL1, STMND1, GALNT15, TMEM156, PATE1, ST18, XCR1, OR51A7, ANXA8, OR52I2, GNPTAB, STOML3, MAGEA12, ZBED8, F11, AGBL4, PGLYRP1, ABHD1, HES4, CENPV, CACFD1,
RAD52, SNRPB, ASB8, DUSP14, ARL6IP4, CCPG1, GFOD1, B9D1, TZMP1, CRYZL1, OPN1SW, OCIAD2, TIGD7, GMIP, PSMA2, RTL8A, COQ10A, CHAF1B, PGBD4, RAG2, PCID2, A1CF, ARL13A, DACH2, CCDC25,
KMT2B, MDFI, ARRDC3, NDUFS3, KCNJ4, TMIE, IL17REL, SLC27A4, GAL, PLPPR4, KCNN1, MATCAP1, COX7A2L, PALM, FHIP1B, RPL18A, GNAI2, RPL7A, DENND2A, RYK, BMPR2, IP6K2, EFNA3, SMYD5, FAS,
HK1, ANGPTL4, CSDC2, ANXA1, NRSN1, UNC13C, GABRB2, ENPP3, ADAMTSL2, P2RX1, MOCS2, FOXH1, VAMP8, RHBDL3, RAB5C, ENTPD6, DNAH2, SP8, BNIP3, TRAPPC2L, TPT1, DPP10, MICA, MYBL2, RC3H1,
DNAL4, EIPR1, CHRNA5, DHX8, RGL3, FBXO22, CRELD1, DPM2, ANXA6, MUSTN1, EMC1, STAR, C21orf58

Decreased expression (138):
- LAMP3 (lysosome associated membrane protein 3)
- WDR64 (WD repeat domain 64)
- RBM44 (RNA binding motif protein 44)
- KLF9 (KLF transcription factor 9)
- SLC5A9 (solute carrier family 5 member 9)
- SPINT4 (serine peptidase inhibitor, Kunitz type 4)
- DNAH10 (dynein axonemal heavy chain 10)
- IBA57 (iron-sulfur cluster assembly factor IBA57)
- ARHGAP20 (Rho GTPase activating protein 20)
- SPOCK2 (SPARC (osteonectin), cwcv and kazal like domains proteoglycan 2)
- ASCL3 (achaete-scute family bHLH transcription factor 3)
- SIX1 (SIX homeobox 1)
- TEX101 (testis expressed 101)
- MYH15 (myosin heavy chain 15)
- SPRR2F (small proline rich protein 2F)
- PXT1 (peroxisomal testis enriched protein 1)
- LDHAL6A (lactate dehydrogenase A like 6A)
- FAM174A (family with sequence similarity 174 member A)
- HPX (hemopexin)
- CLEC4C (C-type lectin domain family 4 member C)
- STAMBP (STAM binding protein)
- CYP2J2 (cytochrome P450 family 2 subfamily J member 2)
- C2orf78 (chromosome 2 open reading frame 78)
- AGAP6 (ArfGAP with GTPase domain, ankyrin repeat and PH domain 6)
- SULT6B1 (sulfotransferase family 6B member 1)
- IGIP (IgA inducing protein)
- PTGER4 (prostaglandin E receptor 4)
- TMEM225B (transmembrane protein 225B)
- CCDC170 (coiled-coil domain containing 170)
- FKTN (fukutin)
- SIAH3 (siah E3 ubiquitin protein ligase family member 3)
- FSHR (follicle stimulating hormone receptor)
- CFAP47 (cilia and flagella associated protein 47)
- PLN (phospholamban)
- ACSM1 (acyl-CoA synthetase medium chain family member 1)
- OR2AG1 (olfactory receptor family 2 subfamily AG member 1)
- ZBTB47 (zinc finger and BTB domain containing 47)
- CAGE1 (cancer antigen 1)
- C1QTNF6 (C1q and TNF related 6)
- PJA1 (praja ring finger ubiquitin ligase 1)
- LPAR2 (lysophosphatidic acid receptor 2)
- MUC19 (mucin 19, oligomeric (gene/pseudogene))
- PARVA (parvin alpha)
- LNPK (lunapark, ER junction formation factor)
- CRYBB1 (crystallin beta B1)
- H2AC21 (H2A clustered histone 21)
- USP36 (ubiquitin specific peptidase 36)
- TMEM144 (transmembrane protein 144)
- ATP6AP1 (ATPase H+ transporting accessory protein 1)
- PLXDC2 (plexin domain containing 2)
- DLC1 (DLC1 Rho GTPase activating protein)
- CEP97 (centrosomal protein 97)
- LHFPL6 (LHFPL tetraspan subfamily member 6)
- CCBE1 (collagen and calcium binding EGF domains 1)
- AGAP1 (ArfGAP with GTPase domain, ankyrin repeat and PH domain 1)
- C1QTNF3 (C1q and TNF related 3)
- DPEP3 (dipeptidase 3)
- YTHDF2 (YTH N6-methyladenosine RNA binding protein F2)
- SEMA4G (semaphorin 4G)
- KRABD3 (KRAB domain containing 3)
- GLIPR1L1 (GLIPR1 like 1)
- ASAH1 (N-acylsphingosine amidohydrolase 1)
- ZNF223 (zinc finger protein 223)
- EPHA8 (EPH receptor A8)
- CCDC159 (coiled-coil domain containing 159)
- ZBTB33 (zinc finger and BTB domain containing 33)
- ANPEP (alanyl aminopeptidase, membrane)
- CLN6 (CLN6 transmembrane ER protein)
- ZNF469 (zinc finger protein 469)
- CSK (C-terminal Src kinase)
- HDGF (heparin binding growth factor)
- LANCL1 (LanC like glutathione S-transferase 1)
- COL5A3 (collagen type V alpha 3 chain)
- NDUFAF6 (NADH:ubiquinone oxidoreductase complex assembly factor 6)
- ZNF226 (zinc finger protein 226)
- DYNC2I1 (dynein 2 intermediate chain 1)
- SDC1 (syndecan 1)
- CASP3 (caspase 3)
- TPST2 (tyrosylprotein sulfotransferase 2)
- CRLF3 (cytokine receptor like factor 3)
- OTUD6B (OTU deubiquitinase 6B)
- COPG2 (coat protein complex I subunit gamma 2)
- WDR93 (WD repeat domain 93)
- BTN3A3 (butyrophilin subfamily 3 member A3)
- ZNF324B (zinc finger protein 324B)
- PRSS23 (serine protease 23)
- SENP2 (SUMO specific peptidase 2)
- INTS9 (integrator complex subunit 9)
- AHRR (aryl hydrocarbon receptor repressor)
- MFHAS1 (multifunctional ROCO family signaling regulator 1)
- GOLPH3 (golgi phosphoprotein 3)
- LRMDA (leucine rich melanocyte differentiation associated)
- HPSE (heparanase)
- TEAD4 (TEA domain transcription factor 4)
- FNDC3A (fibronectin type III domain containing 3A)
- ZNF723 (zinc finger protein 723)
- SKI (SKI proto-oncogene)
- FLOT2 (flotillin 2)
- ENOX2 (ecto-NOX disulfide-thiol exchanger 2)
- MRPS24 (mitochondrial ribosomal protein S24)
- BTN3A1 (butyrophilin subfamily 3 member A1)
- ZNF181 (zinc finger protein 181)
- GFPT1 (glutamine--fructose-6-phosphate transaminase 1)
- PRICKLE3 (prickle planar cell polarity protein 3)
- ENPP5 (ectonucleotide pyrophosphatase/phosphodiesterase family member 5)
- TBP (TATA-box binding protein)
- PROCR (protein C receptor)
- BBX (BBX high mobility group box domain containing)
- DLD (dihydrolipoamide dehydrogenase)
- MAP4K5 (mitogen-activated protein kinase kinase kinase kinase 5)
- ARPC1B (actin related protein 2/3 complex subunit 1B)
- GBX1 (gastrulation brain homeobox 1)
- CFAP144 (cilia and flagella associated protein 144)
- TASOR2 (transcription activation suppressor family member 2)
- DRP2 (dystrophin related protein 2)
- ARSI (arylsulfatase family member I)
- TNS2 (tensin 2)
- CMBL (carboxymethylenebutenolidase homolog)
- HSPB6 (heat shock protein family B (small) member 6)
- MOB3C (MOB kinase activator 3C)
- CFAP54 (cilia and flagella associated protein 54)
- SLCO4C1 (solute carrier organic anion transporter family member 4C1)
- SPATA20 (spermatogenesis associated 20)
- ZNF778 (zinc finger protein 778)
- CAMK2D (calcium/calmodulin dependent protein kinase II delta)
- FAABTP (fatty acid amide binding transmembrane protein)
- KAT6A (lysine acetyltransferase 6A)
- KLF11 (KLF transcription factor 11)
- C6orf62 (chromosome 6 open reading frame 62)
- ERVMER34-1 (endogenous retrovirus group MER34 member 1, envelope)
- ZNF462 (zinc finger protein 462)
- EXOC4 (exocyst complex component 4)
- CDKN1A (cyclin dependent kinase inhibitor 1A)
- PRNP (prion protein (Kanno blood group))
- GSPT2 (G1 to S phase transition 2)
- PIK3R5 (phosphoinositide-3-kinase regulatory subunit 5)
- TUBGCP6 (tubulin gamma complex component 6)
- UNC13D (unc-13 homolog D)

Set: MAP3K7
mitogen-activated protein kinase kinase kinase 7. The protein encoded by this gene is a member of the serine/threonine protein kinase family. This kinase mediates the signaling transduction induced by TGF beta and morphogenetic protein (BMP), and controls a variety of cell functions including transcription regulation and apoptosis. In response to IL-1, this protein forms a kinase complex including TRAF6, MAP3K7P1/TAB1 and MAP3K7P2/TAB2; this complex is required for the activation of nuclear factor kappa B. This kinase can also activate MAPK8/JNK, MAP2K4/MKK4, and thus plays a role in the cell response to environmental stresses. Four alternatively spliced transcript variants encoding distinct isoforms have been reported. [provided by RefSeq, Jul 2008] (NCBI Entrez Gene Database, 6885)
